Set: CANX
Species: Homo sapiens
Database: Harmonizome dataset CM4AI KOLF21J CRISPRi Gene Perturbation Atlas
Description: calnexin. This gene encodes a member of the calnexin family of molecular chaperones. The encoded protein is a calcium-binding, endoplasmic reticulum (ER)-associated protein that interacts transiently with newly synthesized N-linked glycoproteins, facilitating protein folding and assembly. It may also play a central role in the quality control of protein folding by retaining incorrectly folded protein subunits within the ER for degradation. Alternatively spliced transcript variants encoding the same protein have been described. [provided by RefSeq, Jul 2008] (NCBI Entrez Gene Database, 821)
Set type: gene perturbation
Association: gene-gene perturbation associations by differential expression of gene A following perturbation of gene B
Measurement: gene expression by RNA-seq

Increased expression (251):
PRICKLE4 TTLL2 GPRC5A FCRL5 DDX47 ASB4 CRYBA4 GUCY2D BNC1 SPNS2 RTL5 PFKFB1 COX6A2 BTNL3 KLHL10 KCNA3 GALNT15 USP26 UGT2B4 SLC5A8 GPRC6A CLEC4D AMDHD1 KCND3 CNTFR
NELFCD ABCA8 CCNO PCDHGA12 FGF6 EMCN MS4A13 STAP1 SBSN GATA5 DHRS9 BARX1 TAS2R43 MMP10 TCN1 SDSL DNAH8 IL1R2 PSD2 TGM6 SPNS3 CTAG2 PNPLA1 FAM186A ZNF257
PTGS1 P2RY6 FER1L6 LILRB3 SULT1A4 OR2AG2 SOX1 DRICH1 CEMP1 SSTR1 TM4SF4 MIIP PRSS41 CHRND CRB1 BTC SHCBP1L TAL2 OGN BMP5 AVP KLRF1 MIP ADAT3 OR2AT4
ACVRL1 CBLN2 CHRD NXPE1 UBA7 ZNF436 BAAT RAPSN C12orf71 TAS2R19 CCDC170 H3C14 CATSPERZ NT5C1A CFAP97D1 CFAP141 CPA1 FGR SLC2A5 KLK12 CFAP157 PPP1R14C BNIP5 VWA3B HUS1B
OR52N5 HTR1A LHX3 SEL1L2 GOLGA8O GOLGA8K LOC124900192 ZNF835 SYT5 C22orf31 CXorf58 CSNK2A2IP C10orf105 ETV3L SPMIP11 KCNA5 SMIM47 MYADML2 SLC25A31 RBBP8NL GOLGA6D ERICH6B G6PC1 DES ESAM
SPEM1 RHCG TCERG1L FRG2C LPAR5 PRRX1 FMOD KCTD11 PATE2 ANHX NAT16 CACNA2D4 IL10RA CIB4 C17orf107 PSMA8 STING1 SELP SELE HSPA1L CYSLTR1 KRT222 CXCR4 HHATL ELFN2
TNF SLC25A52 VN1R2 ZNF132 VGLL2 PROP1 CNTF OR56A1 CILP2 SYCP1 KCNE5 CAPZA2 SNAI2 MDGA1 CRYZ DLAT PIGM BANK1 MICALL1 ATP12A APC2 DOK4 SYCE3 CCDC28B B3GALT1
ALG5 CPT1A PPP2R2C RGMB PLEKHH2 GNAZ GYS2 MEOX2 INPP5F DPP8 DNAJC28 SMIM15 HNRNPA0 METTL24 PCDH19 RNF146 REXO5 NKAIN4 PDE1C RAB11A PPP1R16A CYP2E1 GDNF ARFGAP1 AGMAT
PLCB2 CTNND2 MTRF1 CENPM RPAIN ZBTB24 NUP35 TFPI2 ZNF2 PNPLA2 ADGRE2 RNF32 NCDN MBLAC1 ERN2 CD1D SPMIP9 NPIPA7 CCDC196 TUBA4B LYL1 CCAR1 EYS RUSF1 ZBTB5
BRD3 XKR4 IGSF21 CORO1B ZNF865 CCNC GSTO2 PCED1A CRIPTO PITPNC1 GLIS1 ORC4 FXYD1 LSM11 MPZL3 TBC1D16 SYDE2 APLP1 SNTG1 IFFO2 ESCO2 ACD MAGI2 GLOD4 ZNF136
KIF21B

Decreased expression (117):
SLC26A8, CYP2C8, ADRA2A, RAB35, RNASE1, SNURF, CANX, RHBDL1, STK36, MISP3, B3GALT4, CTRL, AMIGO1, GAGE10, KCTD4, PADI4, GSTT2B, CLCNKA, AXDND1, TIGD3, ARR3, IRF8, DCST2, ZFP57, RPS21-DT,
CC2D2B, GPR146, CACNG1, EFCC1, CALY, LINC02798, SLC37A2, SQOR, LRRC55, ZNF726, ZCCHC12, SPON2, SSC5D, RGS19, HYAL1, CRKL, RWDD2B, SLC35F3, PDLIM1, ARMC7, ZNF879, ZNF181, CRTAC1, CAPNS1, MRS2,
ZNF623, PEX10, ASTN2, PLSCR3, RIN2, ME1, TP53TG5, BAIAP3, DCST1, RSRP1, GABRA1, ZNF517, R3HDM1, SDHA, PTCHD4, METTL25, TOB1, AP4B1, NIF3L1, MIS18A, CCDC183, GLCE, HECTD1, TTLL7, PIGO,
TMEM114, NAA80, OLFM3, CLEC2L, NFKBIL1, SORCS3, MAP3K15, ZFHX4, AVL9, EFR3A, ANO4, RBM26, PRH1, SBDS, OCIAD1, EFCAB7, PEX12, TMEM64, CLMB, NRBP2, CACNB2, RCCD1, MTHFD1, RNF181, DYNC1I1,
TRIM47, TDRP, PSMB8, PIGV, SMIM24, MAP9, EXOC2, DMRTA1, CEP15, FOXP4, PDE6G, ZNF628, MROH8, FAM110B, BTBD6, ARMC5, TMSB15C
